NDST1
Homo sapiens, CM4AI KOLF21J CRISPRi Gene Perturbation Atlas, Harmonizome

Up-regulated genes (247):
TNFRSF9, CFAP100, GRIN3A, LDB3, NTRK1, SMIM45, ETV2, MT1A, SLC25A31, PDK4, SEMA6A, RALYL, TRIQK, ANAPC16, NLRP10, TRPM8, CDKN2A, CPB1, HMGB4, NDRG1, OR51G2, NUDC, PCDHB11, OR56A3, VAV1,
SLC6A12, PRDM16, STRC, ERICH6, OR1L6, GPX5, PATL2, TMPRSS15, PDILT, IZUMO4, COX6A2, CTSF, WIPF3, GJC2, YWHAQ, LOXHD1, CTRL, NARS2, KY, SLC23A3, OR52E6, CLRN1, WNT7B, ITGA10, GJD2,
SLC46A3, RHOH, GAL3ST2, OR52A5, PRKACB, ITIH6, ITGA7, C1orf116, GCSAML, NRGN, C2CD2L, MZB1, TAF5, POLR1C, GOLGA6C, WFDC5, CCN5, OR2B6, ZPLD1, RFTN1, NEK2, PCDHB7, CCDC15, RNF19A, ADAT3,
EGLN2, ZRSR2, P2RX6, MSH5, OR6A2, CFI, DOCK10, TEF, ATP6V1C1, HDAC9, ASB6, SAMD11, RUFY4, H1-8, POMC, UBXN10, TAS2R42, TCF7L2, KLHL33, SAMD4A, GLS2, CAMK2N1, HMG20B, GADL1, GP1BB,
C2orf66, ABCB6, SERPINB12, RNF17, PBOV1, PIGT, SERPINB8, STAMBPL1, CFAP47, MTNR1B, ASXL3, SLC38A4, CLIC5, CCNB3, SLC6A11, AP5B1, SPATA25, FAM90A12, HCST, PDE6A, IZUMO1R, ELFN2, SERF1A, TNFRSF6B, PHLPP1,
CFAP45, ATP2A1, RNF227, GPR149, LRRC71, FXYD2, BMP5, SPMIP1, SPDYE4, SLC37A2, NAA80, UBE2NL, SAG, FOXB2, CRYGN, SGK2, FGFR2, B4GALNT1, DAO, FYCO1, ABRACL, RUBCN, PKP3, TSHZ2, VPS13C,
ZMAT2, PROM2, SCARA5, SHOX2, REC114, SYT3, SNX3, EEF1A2, RAG2, ARFRP1, TRAF3IP3, POTEF, C1GALT1C1L, UGT1A1, ERLN, MARCHF5, CYP4A22, HSPB9, CCDC42, GIPC3, MYADML2, KCNK4, PTGER3, PFKFB2, ZDHHC7,
CATSPERT, RAD9B, MYORG, ZNF575, BLNK, IL17B, CPED1, SV2C, AMH, CFAP210, ADRB2, ERAP2, SLC25A45, IL19, PROZ, SERF1B, PPP1R10, CLEC14A, MICALL2, CDS1, CAPN2, PPM1E, KNDC1, PPP4R4, HS1BP3,
ING4, SPAG7, TSEN34, MROH2A, ZNF555, RGR, SLC12A1, GABRB1, ACTR3C, CT55, SPACA3, GLYATL1B, LRRC73, IL23R, CYP2A13, BTLA, C1orf162, HYAL2, CFAP141, OR2J3, HMGCR, TTBK1, C6orf118, FAM156A, C7orf57,
TAFA1, SREBF2, RRH, ANTXRL, CFAP73, PCDHGA9, IL4, ZNF662, ART1, SHC1, STX4, KRT20, DPYS, WFDC6, TRADD, TMEM229A, GSTM2, MFAP3L, VXN, SIGLEC15, SNAPC2, MTREX
